Gene list: CPC014 HA1E 6H-rp1782780025-10.0
Species: Homo sapiens
Database: Enrichr library LINCS L1000 Chem Pert
Set type: genes differentially expressed after treatment with a drug or compound
Resource: https://clue.io/

Up-regulated or higher (45):
AAK1, ABCA5, ABCA6, ADCY2, AKR1B1, ALG8, AMACR, APBB2, AQP1, ARHGAP19, ARHGAP35, ASAH1, ASMT, ATRX, ATXN10, BCL10, BHLHE40, CLDN7, CRTC3, CRY2, CUL9, CXCR4, DEFB1, DNTTIP2, ECD,
EIF4B, FAM149B1, FAM153A, FASTKD5, GYS1, HLA-DMA, HTR5A, IGF2R, INF2, KRT84, LEPR, MAP1LC3B, NALF1, NFATC3, PRPF18, PTPN12, RAB11FIP2, SYK, TMEM161A, ZC3H7B

Down-regulated or lower (36):
ABCE1, AKR1A1, ALDH9A1, ALDOA, AMOT, ASAP2, BAX, BMP8B, CASP2, CCDC33, CDK5R1, CFLAR, CLEC1B, DAPK3, DCP1A, DDR2, ERBIN, FPGS, GATA3, GMNN, GP9, GRM1, HCG4B, HOOK2, HSPH1,
ITIH4, MELK, NRP1, PSORS1C2, PTPRF, ZNF783, ZNF79, ZNF821, ZNHIT2, ZNHIT6, ZSCAN12
